Gene set: trichostatin A-2370
Species: Homo sapiens
Database: Harmonizome dataset CMAP Signatures of Differentially Expressed Genes for Small Molecules
Set type: small molecule perturbation
Association: gene-small molecule associations by differential expression of gene following small molecule perturbation
Measurement: gene expression by microarray

Increased expression (99):
- JUP (junction plakoglobin)
- SORBS2 (sorbin and SH3 domain containing 2)
- ATP10D (ATPase phospholipid transporting 10D (putative))
- SCARB2 (scavenger receptor class B member 2)
- PRDX2 (peroxiredoxin 2)
- DUSP4 (dual specificity phosphatase 4)
- PTCRA (pre T cell antigen receptor alpha)
- FEZ1 (fasciculation and elongation protein zeta 1)
- TNFAIP6 (TNF alpha induced protein 6)
- ZC3H7B (zinc finger CCCH-type containing 7B)
- PRKAR2B (protein kinase cAMP-dependent type II regulatory subunit beta)
- PLS1 (plastin 1)
- DNM3 (dynamin 3)
- TUBB2A (tubulin beta 2A class IIa)
- TSPAN13 (tetraspanin 13)
- LY96 (lymphocyte antigen 96)
- DNMBP (dynamin binding protein)
- MYBL1 (MYB proto-oncogene like 1)
- ACSBG1 (acyl-CoA synthetase bubblegum family member 1)
- NAV3 (neuron navigator 3)
- DSG3 (desmoglein 3)
- SNTB2 (syntrophin beta 2)
- IGF2BP2 (insulin like growth factor 2 mRNA binding protein 2)
- GNA11 (G protein subunit alpha 11)
- FLT1 (fms related receptor tyrosine kinase 1)
- ZCCHC24 (zinc finger CCHC-type containing 24)
- TLN2 (talin 2)
- SCD5 (stearoyl-CoA desaturase 5)
- TMEM45A (transmembrane protein 45A)
- ZNF235 (zinc finger protein 235)
- HERC5 (HECT and RLD domain containing E3 ubiquitin protein ligase 5)
- AAMDC (adipogenesis associated Mth938 domain containing)
- SFI1 (SFI1 centrin binding protein)
- SFTPB (surfactant protein B)
- ACSM5 (acyl-CoA synthetase medium chain family member 5)
- NCAM1 (neural cell adhesion molecule 1)
- RGS2 (regulator of G protein signaling 2)
- EFNB2 (ephrin B2)
- CKB (creatine kinase B)
- ATP7A (ATPase copper transporting alpha)
- ADGRL1 (adhesion G protein-coupled receptor L1)
- GLRX (glutaredoxin)
- ZNF93 (zinc finger protein 93)
- APBB2 (amyloid beta precursor protein binding family B member 2)
- KCNH2 (potassium voltage-gated channel subfamily H member 2)
- CD70 (CD70 molecule)
- TBC1D9 (TBC1 domain family member 9)
- ATP6V1C1 (ATPase H+ transporting V1 subunit C1)
- PPP1R16B (protein phosphatase 1 regulatory subunit 16B)
- JMJD6 (jumonji domain containing 6, arginine demethylase and lysine hydroxylase)
- TPST1 (tyrosylprotein sulfotransferase 1)
- GCH1 (GTP cyclohydrolase 1)
- LHFPL6 (LHFPL tetraspan subfamily member 6)
- SSH3 (slingshot protein phosphatase 3)
- MARCKS (myristoylated alanine rich protein kinase C substrate)
- BBS1 (Bardet-Biedl syndrome 1)
- EPAS1 (endothelial PAS domain protein 1)
- NPHP1 (nephrocystin 1)
- CD59 (CD59 molecule (CD59 blood group))
- THAP10 (THAP domain containing 10)
- DHRS1 (dehydrogenase/reductase 1)
- RGL1 (ral guanine nucleotide dissociation stimulator like 1)
- TECPR2 (tectonin beta-propeller repeat containing 2)
- SYNE1 (spectrin repeat containing nuclear envelope protein 1)
- CXADR (CXADR cell adhesion molecule)
- VWA5A (von Willebrand factor A domain containing 5A)
- KANK2 (KN motif and ankyrin repeat domains 2)
- PFN2 (profilin 2)
- TPBG (trophoblast glycoprotein)
- ULBP2 (UL16 binding protein 2)
- ECI2 (enoyl-CoA delta isomerase 2)
- MTSS1 (MTSS I-BAR domain containing 1)
- CPB1 (carboxypeptidase B1)
- ITGA7 (integrin subunit alpha 7)
- TUFT1 (tuftelin 1)
- CEP162 (centrosomal protein 162)
- DOCK4 (dedicator of cytokinesis 4)
- PBXIP1 (PBX homeobox interacting protein 1)
- BLVRA (biliverdin reductase A)
- ZFHX2 (zinc finger homeobox 2)
- KIF5C (kinesin family member 5C)
- ST3GAL5 (ST3 beta-galactoside alpha-2,3-sialyltransferase 5)
- SH3GL3 (SH3 domain containing GRB2 like 3, endophilin A3)
- SPINT1 (serine peptidase inhibitor, Kunitz type 1)
- MPZL1 (myelin protein zero like 1)
- WDR19 (WD repeat domain 19)
- IFI16 (interferon gamma inducible protein 16)
- CES3 (carboxylesterase 3)
- RUNX1 (RUNX family transcription factor 1)
- C1orf54 (chromosome 1 open reading frame 54)
- STXBP1 (syntaxin binding protein 1)
- IGHG1 (immunoglobulin heavy constant gamma 1 (G1m marker))
- RIMS3 (regulating synaptic membrane exocytosis 3)
- POU4F1 (POU class 4 homeobox 1)
- KIF1B (kinesin family member 1B)
- LRRC15 (leucine rich repeat containing 15)
- POGLUT2 (protein O-glucosyltransferase 2)
- GNS (glucosamine (N-acetyl)-6-sulfatase)
- WIPI1 (WD repeat domain, phosphoinositide interacting 1)

Decreased expression (100):
- ARB2A (ARB2 cotranscriptional regulator A)
- PUS1 (pseudouridine synthase 1)
- ZNF593 (zinc finger protein 593)
- EEF2KMT (eukaryotic elongation factor 2 lysine methyltransferase)
- FJX1 (four-jointed box kinase 1)
- CISH (cytokine inducible SH2 containing protein)
- UTP20 (UTP20 small subunit processome component)
- CSK (C-terminal Src kinase)
- CST7 (cystatin F)
- GADD45A (growth arrest and DNA damage inducible alpha)
- BRD9 (bromodomain containing 9)
- GAR1 (GAR1 ribonucleoprotein)
- CERS2 (ceramide synthase 2)
- ADI1 (acireductone dioxygenase 1)
- ORAI3 (ORAI calcium release-activated calcium modulator 3)
- MCRS1 (microspherule protein 1)
- SFT2D2 (SFT2 domain containing 2)
- TMEM164 (transmembrane protein 164)
- SEPHS1 (selenophosphate synthetase 1)
- PLK1 (polo like kinase 1)
- MGAT1 (alpha-1,3-mannosyl-glycoprotein 2-beta-N-acetylglucosaminyltransferase)
- SLC39A4 (solute carrier family 39 member 4)
- SLC3A2 (solute carrier family 3 member 2)
- SLC22A4 (solute carrier family 22 member 4)
- P2RY6 (pyrimidinergic receptor P2Y6)
- TMEM223 (transmembrane protein 223)
- TIMCC (TIM double twin CX3C motif chaperone)
- SLC5A6 (solute carrier family 5 member 6)
- C2CD2 (C2 calcium dependent domain containing 2)
- NUDT15 (nudix hydrolase 15)
- SGTA (small glutamine rich tetratricopeptide repeat co-chaperone alpha)
- ENDOG (endonuclease G)
- CTPS1 (CTP synthase 1)
- PCK2 (phosphoenolpyruvate carboxykinase 2, mitochondrial)
- RPP38 (ribonuclease P/MRP subunit p38)
- ZNF804A (zinc finger protein 804A)
- HRAS (HRas proto-oncogene, GTPase)
- SLC29A2 (solute carrier family 29 member 2)
- MICALL1 (MICAL like 1)
- HP (haptoglobin)
- VILL (villin like)
- DENND4B (DENN domain containing 4B)
- RAB3A (RAB3A, member RAS oncogene family)
- PTS (6-pyruvoyltetrahydropterin synthase)
- FAM86B1 (family with sequence similarity 86 member B1 (gene/pseudogene))
- MCM9 (minichromosome maintenance 9 homologous recombination repair factor)
- TLCD3A (TLC domain containing 3A)
- RPP40 (ribonuclease P/MRP subunit p40)
- AEN (apoptosis enhancing nuclease)
- MEPCE (methylphosphate capping enzyme)
- WDR43 (WD repeat domain 43)
- BANP (BTG3 associated nuclear protein)
- ZNF408 (zinc finger protein 408)
- TRIB3 (tribbles pseudokinase 3)
- CLTCL1 (clathrin heavy chain like 1)
- FMNL1 (formin like 1)
- MBIP (MAP3K12 binding inhibitory protein 1)
- TRABD (TraB domain containing)
- SNHG3 (small nucleolar RNA host gene 3)
- UBTF (upstream binding transcription factor)
- ECI1 (enoyl-CoA delta isomerase 1)
- HEMK2 (HemK methyltransferase 2, ETF1 glutamine and histone H4 lysine)
- CAD (carbamoyl-phosphate synthetase 2, aspartate transcarbamylase, and dihydroorotase)
- PTPN7 (protein tyrosine phosphatase non-receptor type 7)
- ZNF629 (zinc finger protein 629)
- BMI1 (BMI1 proto-oncogene, polycomb ring finger)
- GBE1 (1,4-alpha-glucan branching enzyme 1)
- DCTPP1 (dCTP pyrophosphatase 1)
- LANCL2 (LanC like glutathione S-transferase 2)
- SARS2 (seryl-tRNA synthetase 2, mitochondrial)
- HPS6 (HPS6 biogenesis of lysosomal organelles complex 2 subunit 3)
- SLC17A9 (solute carrier family 17 member 9)
- EOGT (EGF domain specific O-linked N-acetylglucosamine transferase)
- PPDPF (pancreatic progenitor cell differentiation and proliferation factor)
- AHCTF1 (AT-hook containing transcription factor 1)
- JMJD4 (jumonji domain containing 4)
- INTS14 (integrator complex subunit 14)
- PMF1 (polyamine modulated factor 1)
- GYPC (glycophorin C (Gerbich blood group))
- UNKL (unk like zinc finger)
- CLEC5A (C-type lectin domain containing 5A)
- NOL6 (nucleolar protein 6)
- MAP3K20 (mitogen-activated protein kinase kinase kinase 20)
- NUBPL (NUBP iron-sulfur cluster assembly factor, mitochondrial)
- CD14 (CD14 molecule)
- ENTPD6 (ectonucleoside triphosphate diphosphohydrolase 6)
- RGS19 (regulator of G protein signaling 19)
- CYBRD1 (cytochrome b reductase 1)
- ZMIZ1 (zinc finger MIZ-type containing 1)
- IPO4 (importin 4)
- SEMA3G (semaphorin 3G)
- P2RX1 (purinergic receptor P2X 1)
- DDX31 (DEAD-box helicase 31)
- FAM174C (family with sequence similarity 174 member C)
- DCPS (decapping enzyme, scavenger)
- PAM16 (presequence translocase associated motor 16)
- ASTE1 (asteroid structure-specific endonuclease 1)
- PRDM13 (PR/SET domain 13)
- CZIB (CXXC motif containing zinc binding protein)
- XAB2 (XPA binding protein 2)
